Genes Changed In iSPNs Of zQ175DN Vs WT PMID32681824
Homo sapiens, Enrichr library HDSigDB Human 2021

Study: PMID:32681824
Set type: gene signatures collected for Huntington's disease research
Resource: https://www.hdinhd.org/

Genes (563):
MINK1, ST6GALNAC5, SHISA9, MLIP, KCNIP3, MGLL, NLGN1, DYNC1I1, EPB41L1, TENM3, GPR88, PJA2, BCL11A, KCTD1, PITPNC1, RBFOX3, CA11, TACC1, FAM184B, TPM1, OSBP2, ZC3H12C, UBE3A, CRACDL, GARNL3,
OSBPL8, GPHN, PCDH9, AKAP6, LDLRAD4, RBFOX1, RGS9, ZDHHC20, KIAA0825, SLC4A4, GALNT16, NEBL, PDE8A, ELMOD1, CAMK4, CX3CL1, KIAA1217, PPP4R4, MYO5A, MAN1A1, SGK3, JAK2, DLGAP2, ONECUT2, NDRG4,
RHOBTB2, MTCL1, DIP2C, GRM3, RELN, SGK1, ADORA2A, TRAIP, STK32A, MARK2, SGIP1, TLE4, ZNF804A, RYR1, DNAJC1, ITGA9, CKB, GPM6B, RXRG, PTK2B, ROR1, KCNIP4, GPC6, CELF4, ANKS1B,
PRKCB, B3GALT1, ZMYND8, PER1, RUNX2, MAML3, NEXN, CHST11, CAMK2B, PRICKLE1, BAIAP2, UNC79, GRIP1, SYP, RASGEF1A, PFKFB3, DSCAML1, PLXNA4, SORCS2, ARHGAP32, NRXN3, NETO2, RSRP1, CACNA1A, CELF5,
SSBP4, CAMKK2, PHACTR1, GPR137C, TTLL11, BCL2, HTR2C, TLK1, RAP1GAP, SHC3, NPAS2, PPP1R1B, UNC5C, CCNT2, CDH11, NDFIP2, SNRPN, SEC14L1, SYN3, SVIL, PPP2R2A, THSD7A, MBTD1, NIN, EGFEM1P,
PPP1R9A, ZFHX3, EML5, CACNA1D, AGBL4, ANO3, RGS17, PPP2R3A, SH3RF2, LINGO2, PDE4B, SCMH1, CAMTA1, PER2, TTYH1, BAZ2B, RYR2, VAV3, DRD2, PDE10A, TGFA, SPTAN1, MT-CO1, CNR1, CDKL5,
ADAM23, ADCY5, ABLIM1, ELMO1, GPR158, DCLK1, DUSP14, KIAA0232, DIAPH2, CDH12, PCDH17, HTR4, CBX4, BCR, NPAS3, CHN1, CAMK2A, FRMD4B, PDE1B, PDE4D, ABI2, KCNQ5, PCMTD1, GNAL, PCSK2,
FUS, ITPR1, NETO1, SRRM3, MGAT4C, SPRED2, GLI3, GRM1, PSIP1, PMEPA1, HS6ST3, GRIA2, TMEM191C, TNIK, PTPN5, ZDHHC14, PAK5, NGEF, SORBS1, THRB, NRG1, PTPRN, AREL1, ZFYVE28, SYNE1,
ATP2B1, PLPPR4, DGKB, GRIK3, DMD, RGS7BP, CHSY3, ARSB, KCTD16, SNCA, KIAA1549L, KDM7A, AKAP9, SRSF7, RARB, ARID3B, CCDC88C, ARHGAP10, TTC3, C8orf44-SGK3, PTPRD, GPRIN3, UPP2, NOVA2, SLC22A23,
CACNG4, GABRG3, AFF3, DLC1, KCNH1, NTRK2, MAPK4, ERC2, CACNA1C, CAMK1D, FGF14, GRIK2, ZNF385B, TRANK1, BICD1, RTN3, IQGAP2, DNAJC6, GABRD, RALGAPA2, LRRC7, GMDS, TNR, PDP1, GALNT17,
TNRC6B, GRIA1, PTPRN2, SIK2, BRAF, CELF2, SLIT3, P4HA1, GABRB2, SLC2A13, RCAN2, POU6F2, DLG1, NTM, LHFPL3, GRM5, TUSC3, SPOCK3, NBEA, UTRN, SGCD, DNAAF9, SPTBN1, CYLD, RAB3C,
SRPK1, CAP1, VMP1, LRRC1, ACTN2, ANKRD11, RIPOR2, CA12, PARD3, NR3C2, ALCAM, WDFY3, MT-ATP6, SNURF, GRM7, GPR149, SIK3, PPP3CA, NEDD4L, CACNA1E, CPE, CNTN4, WIPF3, PCDH10, SETBP1,
LMO7, ROCK2, DPP10, PELI1, R3HDM1, SRGAP3, SNTB2, ARGLU1, HOMER1, ARID5B, MAN2A1, FOXO1, CHRM3, ADGRB1, ARL15, DGKH, ZMAT4, CDH9, GPR63, TSPAN7, RIC8B, CDH18, JMJD1C, TBC1D8, ANO4,
BACH2, STXBP6, ARPP19, TRIM9, BRINP1, CDH8, HCN1, TMEM178B, KLHL2, DGKG, KCNIP2, JARID2, SORBS2, PSD3, ADGRB3, ETNK1, MAGI2, ARPP21, ETV5, SYT1, BCL11B, PDE7B, PRELID3A, ANKRD13A, AKAP8L,
DOK6, MBNL1, ADCY9, LPP, SMAD4, UNC13C, FRAS1, SVOP, GABRA4, MDGA2, PRKD1, RBMS3, PDE4A, ABLIM2, KALRN, RYR3, MATK, INF2, SYNDIG1, PLCB1, CROCC, PNISR, FOXN3, R3HDM2, ACAP2,
ANK2, UBN2, SLC8A3, SIPA1L1, RIMBP2, MARK1, CDH10, HS3ST5, CELF3, CACNG3, ILDR2, IL1RAPL1, LMO2, LRRTM4, SFMBT2, ATXN1, PHF24, STRN, MEIS2, PDZD2, SRRM2, PENK, SYBU, CACNB2, FOXP1,
PCDH11X, SLC35F1, CNTN5, NNAT, HECW2, BRINP3, RGS20, RNF112, ABCA8, KDM3A, RPS6KA5, PLK2, RASGRP2, ENAH, CAMKV, SYNPO2, NPTN, TENM1, PPP1R1A, SLC6A6, MT-CO3, KLF12, FSTL4, NAV2, CDK14,
SLC24A2, NCKAP1, ESRRG, PLD5, PTCHD4, DIP2B, USP29, ITPKA, KCTD17, FRMD6, SCN3A, SRGAP1, VAT1L, KCNK2, AP2B1, ASIC2, JCAD, OTUD7A, PCDH11Y, SYT6, SLC25A25, RNF150, ATP1A3, GRM8, MYT1L,
GALNT18, NRG3, GAREM1, NXPE4, FSTL5, RANBP2, PPFIA2, GSG1L, TCAF1, SCN4B, AUTS2, CELF1, C2CD5, KCND2, MLLT3, GNAO1, SPRED1, DPY19L3, NELL1, HIVEP3, EPHA7, SMYD3, FRMD4A, NRXN1, TTC8,
RASAL2, HSPA4, CDK17, EDIL3, UST, SRRT, ELAPOR1, PPP1R16B, DACH1, HIVEP2, MEIS1, DOCK4, KCNAB1, FRMD5, SAMD5, ATP6V1H, CLVS1, ATXN7L1, OLFM3, NAP1L1, FAM110B, ATP2A2, CAP2, NELL2, KCNH4,
WWC1, LRRK2, CSMD3, ZEB1, CACNA2D3, PDE8B, SFPQ, LZTS3, MMP16, RERG, RALYL, LSAMP, ATP6V0B, ATXN10, POLR2A, RHBDL3, NHS, DAB1, GNB5, NTRK3, RPTOR, PCP4, VCL, GSK3B, TMEM191B,
ROBO1, GRIA3, CTTNBP2, SCAPER, NEGR1, ZNRF1, GRIN2B, DCC, RABGAP1L, SLMAP, AHI1, PCDH7, PDE1C, YPEL2, DLG4, SLC1A1, CNKSR2, NAALADL2, PRICKLE2, ATF6, RBFOX2, TCF4, BTAF1, SEMA6D, TMEM117,
MBNL2, GNG7, VTI1B, CSMD2, ABI1, FNBP1L, PLP1, CORO2B, DLG2, COBL, EXOC6B, ADGRL3, TTR
